Larotrectinib_LS 180
Homo sapiens, Harmonizome dataset Tahoe Therapeutics Tahoe 100M Perturbation Atlas

Larotrectinib perturbation in LS 180 cell line (Tahoe Therapeutics)

Set type: drug perturbation
Association: gene-drug perturbation associations by differential expression of gene following drug perturbation
Measurement: gene expression by RNA-seq

Increased expression (100):
- MUC6 (mucin 6, oligomeric mucus/gel-forming (gene/pseudogene))
- P4HB (prolyl 4-hydroxylase subunit beta)
- HSP90B1 (heat shock protein 90 beta family member 1)
- MUC5AC (mucin 5AC, oligomeric mucus/gel-forming)
- FAT1 (FAT atypical cadherin 1)
- HSP90AB1 (heat shock protein 90 alpha family class B member 1)
- SPTBN1 (spectrin beta, non-erythrocytic 1)
- TNS4 (tensin 4)
- HSPA8 (heat shock protein family A (Hsp70) member 8)
- CEACAM5 (CEA cell adhesion molecule 5)
- RPS6 (ribosomal protein S6)
- DSPP (dentin sialophosphoprotein)
- HSP90AA1 (heat shock protein 90 alpha family class A member 1)
- ENO1 (enolase 1)
- SLC12A2 (solute carrier family 12 member 2)
- MUC5B (mucin 5B, oligomeric mucus/gel-forming)
- EEF1A1 (eukaryotic translation elongation factor 1 alpha 1)
- PHLDA1 (pleckstrin homology like domain family A member 1)
- LDHA (lactate dehydrogenase A)
- HSPD1 (heat shock protein family D (Hsp60) member 1)
- P4HA1 (prolyl 4-hydroxylase subunit alpha 1)
- RPS12 (ribosomal protein S12)
- FTH1 (ferritin heavy chain 1)
- ATP1B1 (ATPase Na+/K+ transporting subunit beta 1)
- KIF5B (kinesin family member 5B)
- RPS2 (ribosomal protein S2)
- BMP4 (bone morphogenetic protein 4)
- MUC13 (mucin 13, cell surface associated)
- CALR (calreticulin)
- KRT18 (keratin 18)
- TPM3 (tropomyosin 3)
- ALCAM (activated leukocyte cell adhesion molecule)
- RNF217 (ring finger protein 217)
- CENPF (centromere protein F)
- MUC17 (mucin 17, cell surface associated)
- MLEC (malectin)
- ERO1A (endoplasmic reticulum oxidoreductase 1 alpha)
- NPM1 (nucleophosmin 1)
- EIF4G1 (eukaryotic translation initiation factor 4 gamma 1)
- SRRM2 (serine/arginine repetitive matrix 2)
- EIF3A (eukaryotic translation initiation factor 3 subunit A)
- KTN1 (kinectin 1)
- OS9 (OS9 endoplasmic reticulum lectin)
- LOC112694756 (uncharaterized LOC112694756)
- CALB1 (calbindin 1)
- SERBP1 (SERPINE1 mRNA binding protein 1)
- PAPOLA (poly(A) polymerase alpha)
- EEF2 (eukaryotic translation elongation factor 2)
- DSG2 (desmoglein 2)
- SOX9 (SRY-box transcription factor 9)
- HDLBP (high density lipoprotein binding protein)
- TMC5 (transmembrane channel like 5)
- SLK (STE20 like kinase)
- NACA (nascent polypeptide associated complex subunit alpha)
- EHF (ETS homologous factor)
- TRIOBP (TRIO and F-actin binding protein)
- MT2A (metallothionein 2A)
- BNIP3 (BCL2 interacting protein 3)
- ONECUT3 (one cut homeobox 3)
- KCNK1 (potassium two pore domain channel subfamily K member 1)
- RPL3 (ribosomal protein L3)
- MXI1 (MAX interactor 1, dimerization protein)
- SMARCA5 (SNF2 related chromatin remodeling ATPase 5)
- HNRNPU (heterogeneous nuclear ribonucleoprotein U)
- GOLGB1 (golgin B1)
- ERGIC1 (endoplasmic reticulum-golgi intermediate compartment 1)
- YBX1 (Y-box binding protein 1)
- TMSB4X (thymosin beta 4 X-linked)
- KLF3 (KLF transcription factor 3)
- ZFP36L2 (ZFP36 like 2 zinc finger CCCH-type)
- HMGN2 (high mobility group nucleosomal binding domain 2)
- DNAJC5 (DnaJ heat shock protein family (Hsp40) member C5)
- RNF43 (ring finger protein 43)
- MKI67 (marker of proliferation Ki-67)
- TPD52 (tumor protein D52)
- YWHAE (tyrosine 3-monooxygenase/tryptophan 5-monooxygenase activation protein epsilon)
- EGLN3 (egl-9 family hypoxia inducible factor 3)
- EPRS1 (glutamyl-prolyl-tRNA synthetase 1)
- MYO1E (myosin IE)
- FN1 (fibronectin 1)
- CYP2S1 (cytochrome P450 family 2 subfamily S member 1)
- SON (SON DNA and RNA binding protein)
- NUCB2 (nucleobindin 2)
- SET (SET nuclear proto-oncogene)
- TC2N (tandem C2 domains, nuclear)
- CCSER1 (coiled-coil serine rich protein 1)
- KIF1B (kinesin family member 1B)
- ARHGAP35 (Rho GTPase activating protein 35)
- FOXP1 (forkhead box P1)
- RREB1 (ras responsive element binding protein 1)
- SLC2A1 (solute carrier family 2 member 1)
- EIF4G2 (eukaryotic translation initiation factor 4 gamma 2)
- CALM1 (calmodulin 1)
- ACSL5 (acyl-CoA synthetase long chain family member 5)
- EIF2AK2 (eukaryotic translation initiation factor 2 alpha kinase 2)
- BNIP3L (BCL2 interacting protein 3 like)
- NKD1 (NKD inhibitor of Wnt signaling pathway 1)
- GPA33 (glycoprotein A33)
- BAIAP2L1 (BAR/IMD domain containing adaptor protein 2 like 1)
- SLTM (SAFB like transcription modulator)

Decreased expression (100):
GAPDH, VCL, TPT1, TMSB10, EXT1, PABPC1, RPL35A, PDLIM5, S100A6, ACTG1, LAMA4, CD55, RPS24, MED13L, GPRC5A, GMDS, AHNAK, IER3, NALF1, POTEF, ACTN4, SLC7A11, ANXA2, RPS21, SLC38A2,
SEC31A, RAB1A, RPLP0, SPAG9, ITGA6, MED13, RPL8, MDM2, ARHGAP32, USP53, RPL34, ANKRD17, ATP5F1B, CTNND1, RPS11, ITGB1, MYL12B, LMNA, LMO7, ANKRD10, TNFRSF10B, STT3B, ARIH1, FBXW7, SHB,
MBNL1, RBM39, KRT8, RAP1B, BIRC6, RPL19, RPL7A, LGALS3, NFIA, RPL27A, COG5, ANKHD1, RBPJ, PAN3, S100A10, IARS1, TAS2R14, RPL11, AP3B1, MCTP2, PIGR, PTPRK, HERC4, HEPH, RCOR1,
MON2, SLC20A2, THOC2, RPS15, HERPUD1, RPLP2, IFRD1, H3-3B, RAB10, TRA2A, PICALM, DIAPH2, CD2AP, ZFAND3, INSIG1, CNOT2, S100P, RPS23, LUC7L3, USP9X, NT5C2, SPRED2, RPLP1, TMEM87A, JUN
